# ACTL6A

Organism: Homo sapiens
Source: Harmonizome dataset CM4AI KOLF21J CRISPRi Gene Perturbation Atlas
Set type: gene perturbation
Association: gene-gene perturbation associations by differential expression of gene A following perturbation of gene B
Measurement: gene expression by RNA-seq

actin-like 6A. This gene encodes a family member of actin-related proteins (ARPs), which share significant amino acid sequence identity to conventional actins. Both actins and ARPs have an actin fold, which is an ATP-binding cleft, as a common feature. The ARPs are involved in diverse cellular processes, including vesicular transport, spindle orientation, nuclear migration and chromatin remodeling. This gene encodes a 53 kDa subunit protein of the BAF (BRG1/brm-associated factor) complex in mammals, which is functionally related to SWI/SNF complex in S. cerevisiae and Drosophila; the latter is thought to facilitate transcriptional activation of specific genes by antagonizing chromatin-mediated transcriptional repression. Together with beta-actin, it is required for maximal ATPase activity of BRG1, and for the association of the BAF complex with chromatin/matrix. Three transcript variants that encode two different protein isoforms have been described. [provided by RefSeq, Jul 2008] (NCBI Entrez Gene Database, 86)

Increased expression (614):
SNX16, SLC4A8, PAPOLG, MX2, TP53I13, ATP13A4, DOK6, FERMT1, RBBP9, TNK1, TRIM41, MBLAC2, AFF3, DUSP3, YOD1, THAP9, RNF207, VANGL1, CCDC126, POPDC3, EPPK1, FBXW5, ZNF614, TNFSF11, RNF26,
IPPK, NEU3, PTRH1, SLC30A8, PRKAB1, SLC9A7, APEX2, EMP3, CYP4V2, HOMEZ, NEURL1B, ADAMTS3, ALKBH2, CXorf38, SOCS6, FGF14, DLC1, LRCH2, POLR3C, MAP4K2, SRPRB, ZBTB4, NOCT, PLEKHG6, ZCCHC4,
RNF19B, CCDC192, MZF1, LNPEP, HINFP, AXL, NEK6, ZNF740, DENND6B, TP53I3, CFAP68, CDC42EP2, ZSWIM9, BNIP1, WHRN, GPRIN3, NCSTN, MCTP2, ARSH, KIF17, FKBP2, RIMKLA, MACROH2A2, GPHRA, ARHGAP29,
DGLUCY, ZNF581, XPNPEP1, SCYL2, PAX8, SLC15A2, ABCF3, PCDHB5, A4GALT, PAX5, FRMD8, IL17RC, SEMA6C, PKP3, ELMO3, COQ10A, PLIN5, SLC16A14, CREBL2, NDST3, ATG9A, ANKRD24, SPESP1, TBX15, TEC,
CCDC142, SHC2, OR2AG2, NME6, TRIM36, FCGBP, EXO5, DMGDH, NR4A1, SLC37A2, CDK15, B3GNT4, NT5E, PLEKHM3, SLC44A3, GPATCH3, TMEM129, TUSC1, SEC24C, NUDT17, LGI4, IL6ST, GRIN2A, EPHB6, TP53INP1,
CFAP58, ABCA5, HBEGF, SCAP, IKZF1, ASGR1, PGBD2, BMP6, RASSF1, TTC6, MEGF11, GTPBP2, MAGED4, ZNF763, GPLD1, FBLN2, PLEKHB1, GPR20, KCNMB3, SHCBP1L, SNAP29, MED18, TBC1D8B, PROCA1, MEF2C,
ARHGEF17, MNS1, ZBTB38, OR6A2, KCNE5, GLIS1, PARP16, SPNS1, LEFTY1, YKT6, PRODH, CACNB3, ZNF554, NFKBIL1, ARHGAP33, PYROXD2, ZSCAN32, ACSL5, NEURL2, ANO1, CSGALNACT2, ASPNAT, PKD2L2, STX1B, GOT1,
HEYL, UFL1, HTRA1, NHLH1, SHROOM1, ARMC3, SLC41A2, IQGAP3, POU2F3, RNF182, SYT13, SYT17, ATP4A, CSK, CD70, CYP39A1, THBS3, XKR5, MYH2, JRK, CCDC191, NEXMIF, H4C2, UPK3BL1, TSBP1,
H2BC15, SPDYE10, CFAP95, IFT70B, MSANTD7, CHD9NB, LASP1NB, PIERCE2, SLC66A1, NTMT2, PANK4, RCAN2, YIPF1, USP5, ZNF77, MYORG, NKAPD1, MIGA2, REXO5, NOTCH2NLA, TMEM267, ACTMAP, SPMAP1, ZNF681, ARHGEF5,
SPSB1, ATP13A1, SOX21, LIPJ, LRFN3, PTPRE, MAP1LC3C, LTBP3, IRF4, SNX21, TRIM66, SERTAD3, CPNE9, ZCWPW1, SHC3, PARP9, UPRT, ELF4, PLEKHG1, HMGCLL1, SIX1, KNDC1, ZNF583, SLCO1B3, TAS2R4,
TCP11L2, GUCA1B, LRP10, ATP12A, ZNF256, RNF25, MYOF, MYT1, PIWIL4, THG1L, C2CD2, RBM48, STARD8, MYOCD, PNPLA5, ASIC2, SEMA3F, PRRT3, HSPB6, RNF40, SGK1, ZNF630, MTMR1, S1PR3, GPN2,
CCDC97, PHKA1, IL6, RNF212B, BRSK2, ADGRG1, PMP22, MPZL3, AJAP1, TGFB1I1, ZNF674, ARL10, FBXO48, MAPK12, TBC1D23, CNTD1, TBC1D25, ANKRD37, ZKSCAN3, GOLT1A, ZDHHC23, NBPF1, OR3A2, LAD1, SMYD2,
ALKBH3, NFATC1, P2RX5, CNBD1, C11orf65, SLC27A2, ZFP90, STARD5, BEAN1, KIF26A, FSTL5, MSTO1, KCNJ10, AKTIP, CCKBR, ITPKB, ABCB9, WBP2NL, LRP3, LPAR2, LPAR4, CFAP47, ZNF211, RIBC1, TSLIG2,
PHYHD1, PAQR4, PLEKHF2, LRP5, EIF3C, KAZALD1, NIPAL1, ESYT1, LAYN, AKNAD1, S100A16, SYNE1, TMEM50B, AFAP1L1, ATP2C2, ZFAND2B, CCDC74B, NR2C2AP, TMEM62, WFDC9, LHFPL1, SCX, SLC6A17, LCN2, POLR3H,
SERINC1, VPS52, SCML1, RARG, GABRB1, EBF3, RUMY3, HPSE2, BDH1, NPPA, DACT2, PCDHGB6, TYSND1, KCNN1, ZSCAN16, MATN3, ATP6V0A4, SLC14A1, PLAT, CD244, CBX5, CCDC24, RFX2, CLC, PREB,
PCDHGA8, ZNF428, NFS1, CGN, SLC35F4, GAS2L1, AXIN2, RSPH9, SPIN2A, SHANK3, RNF170, FXYD7, NKAIN2, SYT9, TBL3, NLGN3, GPRASP2, JAM2, GALNT4, RIPK2, WDR24, VIPR1, OTP, NRG1, BRAP,
SSPN, WDR53, FAT4, ADRA2A, ZNF564, ZNF563, CPEB1, SLC36A1, SGCE, TRHR, ITGA4, BAIAP3, EXOC8, SIDT2, B3GAT2, MAST3, RHOB, PPP3CC, OGFOD3, ZNF485, SBSPON, HRC, ELMOD1, PRSS27, LPCAT2,
MIF4GD, PYGO1, CDC25B, LRIG3, ACAN, AGAP9, CLHC1, PIAS3, INPP1, SMG8, ADRA1D, SMIM10, SMIM17, ARGFX, MAPK8IP1, CFAP221, SEC31B, BROX, DISP2, CRYBA4, OR2H2, SRSF12, EPHA2, TTC33, NFKBID,
KCNK15, ZNF408, PLCD3, MYOZ3, AZU1, MAP1LC3B2, DNAH1, SETD1A, CDYL2, ADAP2, KCNK17, HSD11B2, SCRIB, NCOA6, PPP1R3C, ADAM28, MAGEL2, TMSB15B, MYNN, DDR2, ZNF143, GYS1, SEPTIN2, SLC38A2, PRKRIP1,
CPEB4, NCKAP5L, BCAS2, LAMA5, ACVR2A, ZNF318, CACHD1, SESTD1, CEP120, KCNB2, SLC25A25, ABHD5, TMEM45A, VEGFB, PABIR3, GRIK2, PLPBP, FAM161A, ARK2C, PLBD2, NUBP1, BEND3, WRN, TCOF1, GOT2,
MAPKAPK2, CCDC80, CDRT4, KIAA1586, OTUD5, TPP1, FAM217B, GLA, DENND4A, CDC14A, TASOR, MPHOSPH8, DPP6, CD99L2, ZC3H6, CHP1, FIRRM, RRP12, ZNF778, AMMECR1L, MTMR14, DCAF8, WDR1, CRYM, AIM2,
PITPNB, CDK13, CCNY, THOC1, EFL1, PABPC4, TMEM116, CEBPB, NDUFB4, ADNP2, CHCHD5, TC2N, RAB2B, SLC38A6, SERINC5, DPH7, SDF4, RPS6KA5, TMEM126A, CDKN1B, TRIM13, GYG2, ARHGAP28, QRSL1, NACC1,
PHTF2, MASTL, HIC2, NDRG3, EYA1, ZNF93, VPS39, SLC60A2, PIK3C2A, ATM, POM121, LRRC41, EPC2, TSPAN7, XPO1, PAK3, MRPL51, AP1AR, APLP2, SLC7A8, FSBP, MMP24, DOCK11, PCMTD2, THAP10,
MAGEH1, PCSK1N, CLK4, RASSF7, BMP7, FEZF1, RNF14, ABTB2, VEGFA, FAM174A, ZIC5, IL3RA, PBLD, ZNF235, IRS2, PTPN5, INPP5K, STEAP1, RGS7BP, DSEL, GLIS3, MRM1, PPFIBP2, CIAO1, SENP6,
ASPH, CAMLG, UNG, TFRC, DFFA, SCAF4, PPP1R7, DDX5, CTDSPL2, ZNF638, P2RY14, TMEM14C, ERBIN, TRIM44

Decreased expression (238):
COA4 GDF11 SMIM14 PPFIBP1 UVSSA FBXL6 TAF4 IFT74 ZNF512 TANC2 RUSC1 CLCN6 RNF135 WRAP53 REPIN1 NISCH NXT2 CFLAR TMC7 SDC3 RRP7A PIANP PYCARD CCDC8 PCYT1A
SLC7A2 PABPC1L LRRC3B DDX51 RARRES1 POLL PSEN2 MARVELD1 TMEM179B MED16 IFNLR1 SCYL1 BAK1 SH2B1 TKFC ARVCF ZNF76 ACAP1 GSDME CYBC1 H3C12 PRRG3 PRRG4 ZNF41 ZBTB40
NDST1 PLEKHG3 ATG2A WRAP73 TXLNA MAD2L1BP FERRY3 GCAT ZSWIM5 H2AC11 KIAA0319L ZNF786 TONSL DGCR8 FKBP15 DNAJC13 PPP1R13L SRD5A3 PCSK7 GGA1 TROAP ULK2 TTC13 UBAP1L NPFFR2
AGAP4 TSPAN12 C19orf12 HDAC6 ATF6B DVL2 THNSL1 TIGAR NDUFB11 WDR4 ARF6 UQCRFS1 RNF181 ATG12 S100A6 SPINT1 ZNF714 FZD5 SYN2 ESCO1 ZBED1 CEP20 POLK TEX15 ASH2L
GNB5 POLE4 CEP162 CD276 COX10 ELP2 NVL PCNT SRSF6 CDC26 ATAD2B NOP53 BAG6 TNFRSF21 GPHN NOC2L PBX1 MRPL21 SPRY4 UAP1 HEY2 FUNDC1 TMEM18 TTC39B KCNIP4
APOBEC3C ARAP3 PTGR1 MLEC PRR11 SMAD3 ZNF146 SHTN1 HES6 FTSJ3 CLDN10 TAF2 NQO2 TRAPPC1 DIPK1B CTSL NPC1 SCRN1 PRKACA LRFN5 BRCC3 UBL7 BMAL2 GBA2 SERPING1
MACROD1 SLAIN1 DDX56 KLHL29 PDPK1 STK32C ANAPC11 LAMA3 EMC7 CPSF7 TACO1 B4GALT7 BMPR1A SSBP1 FAN1 SF3A2 TMEM63C FAM221A MMP17 OXR1 SLC22A23 SYPL1 FAM124A MECP2 TPGS2
UNK FOXP1 RAB11FIP3 FAM199X EDNRB NCOA4 UQCC4 RND3 ZNF335 CCDC86 TCN2 INTS3 SP1 PFKL H2AC12 CHST3 ACTR5 PARVB TUBGCP2 TAP2 INSYN2A ARMCX3 CALML4 SREK1IP1 C8orf88
VPS4B NXPE3 BBS7 POMK CCDC149 PHRF1 PDCD2L CLPTM1 TTC12 COL6A2 GLT8D1 CPNE7 MORF4L1 CASP8AP2 VDAC1 FEZ2 CADPS UBA5 XRCC1 RNASEH2C FCHSD2 LTN1 RAB9A TNIP2 RPF1
IDH3B TULP3 BNC2 LRRC42 UGT8 FBL RPL10A VPS33A PPP1R10 INCENP UBR5 SNRPB FKBP5
